Gene set: Synthase Paralog Inhibited Approach GSE98080 1
Species: Mus musculus
Database: Enrichr library RNAseq Automatic GEO Signatures Mouse
Study: GSE98080
Set type: genes differentially expressed between conditions of a GEO RNA-seq study

Up-regulated or higher (250):
2610318N02Rik, 9330159F19Rik, Aass, AI846148, Ajuba, AK010878, Akt2-ps, Arap2, Arid4b, Atl2, Aurka, Bach2, Basp1, Bbc3, Bcar1, Bckdha, Bcl11a, Btg2, Calcoco1, Cass4, Cbfa2t2, Ccdc117, Ccne1, Ccng2, Cdca2,
Cdca4, Cdca5, Cebpd, Cecr2, Cenpc1, Cep76, Ces5a, Chac2, Chchd2l2, Chmp1b, Chst5, Ckap2l, Cks2, Cnot6, Col2a1, Crebrf, Cripto, Crmp1, Csrnp1, Ddx17, Dedd, Derl3, Dgke, Dnajb5, Dnmt3a,
Dnmt3b, Duox1, Dusp4, Dusp6, Emb, Emsy, Enc1, Enpp3, Epha2, Eri1, Fam168a, Fam169a, Fas, Fbxo32, Fgf15, Fjx1, Foxd3, G2e3, Gja1, Gk5, Gls, Gm10340, Gm10689, Gm10709, Gm12481,
Gm15542, Gm28036, Gm3095, Gm38393, Gm4968, Gm8113, Gm8282, Gm9790, GM9817, Gm9949, Gpha2, Grhl2, Grip2, Grm6, Gse1, Gspt1, Gsx1, H2-Q4, H2-T23, Hbp1, Hif3a, Hmox1, Hopx, Hr, Hspa1b,
Hsph1, Ikzf5, Inhbb, Insig2, Insyn2b, Irf1, Junb, Kbtbd6, Kcnq3, Kdm2b, Kdm7a, Kif18b, Kirrel2, Klhl24, L1td1, Lef1, Lefty1, Lgr4, Lratd1, Marcks, Mbnl2, Mbtd1, Mcl1, Mdm2, Mex3c,
Mob4, Pfn2, Msantd2, Mtcl3, Mxd4, Myef2, Naa20, Naf1, Nectin2, Niban2, Myc, Nr1d2, Nt5dc2, Nup153, Nup35, Nup37, Nxt1, Oip5, Omp, Otx2, Pam16l, Pax8, Pcdh1, Pde6g, Pdp1,
Pdzd4, Phf21a, Phf23, Pik3ca, Pik3cb, Pim3, Pitx2, Pkn2, Pmaip1, Pmepa1, Pnrc1, Pou3f1, Ppp1r14c, Ppp4r3b, Prcd, Prdm8, Prmt6, Prr11, Prss53, Pten, Ptp4a1, Ptpn12, Rarg, Rasef, Rbl2,
Rbpj, Rc3h1, Rnf138, Zfp36, Rnf2, RP24-351P7.8, Rpf2, Rpl6l, Ryr2, Sav1, Selenop, Shisa2, Sinhcaf, Six4, Skil, Slbp, Slc16a3, Slc19a2, Slc20a1, Slc24a5, Slc2a1, Slc35a5, Slc7a7, Smad4, Smad7,
Smarca1, Sned1, Sp1, Spdl1, Spon1, Spry4, Srsf7, Stk17b, Strn3, Tcf15, Tcp11l2, Tdgf1-ps1, Tfb2m, Tgif2, Thbs1, Tle4, Tmem229a, Tmem254, Tnfrsf10b, Tnfsf11, Tnfsf12, Tor3a, Tpi1, Tpx2, Traf4,
Trim36, Trim59, Trim71, Trir, Ttk, Uba6, Ube3a, Ubr7, Uqcrfs1, Utf1, Wdr47, Xk, Ythdc1, Ythdf3, Ywhah, Yy1, Zbtb2, Zcchc3, Zfp296, Zfp36l2, Zfp473, Zfp819, Zic2, Zic3, Zic5

Down-regulated or lower (250):
S1pr1, Hgh1, Pcdhgb4, Stc2, Trpa1, Zfp655, Ankrd24, Zfp235, Zbtb47, Arhgef18, Zfp12, Plekhh3, Clcn2, Atg16l2, Trib3, Fbf1, Dus4l, Gm10644, 2810021J22Rik, Kctd6, Esyt1, Chst12, Pbxip1, Mideas, Palm,
Pdpn, Fem1b, Pdzk1, Atf4, Acadm, Dnase2a, Mogs, Ldlr, Scd1, Aqp3, Gpr19, Gm13597, Fbxo15, Tmem268, Zfp30, Gm14400, Tceanc, Zfp111, Gm14402, Lrig1, Ice1, Cant1, Cep162, Kcnmb4, Gm7332,
Itpka, Ccdc160, Gjb4, Tfcp2l1, Icam1, Kcp, Gna11, Nfil3, B4galt7, Luzp4, Sfrp5, Rgma, Snai1, Npc2, Nanp, Smarcc2, Rabif, Rpap1, Lima1, Mars1, Npc1, Tmc7, Dgcr2, Tubb2b, Msantd5f1,
Pld6, Hsd3b2, Gm14324, Prnd, Plekhg3, Gm10557, Sqle, Rfx5, Nags, Mex3b, Bace1, Rps6ka2, Gcnt1, Gas6, Zfp346, Dbndd2, Hk1, AF529169, Extl2, Fut2b, Myo1a, Vsig10l, Abcc3, Rfx2, Arrdc4,
Gm45234, Gata2, Ahnak, Gm20691, Hmgb1-ps2, Rpgrip1, Fbxl12, Adgra2, Capn1, Slc12a8, G0s2, mt-Atp8, Lhfpl2, Fastk, Fgd2, Slc4a8, Sars1, Slc9a8, Pip4k2c, Zfp36l3, Hip1, Gm5620, Cd9, Atf5, STRA13,
Slit2, Myh7b, Mlh3, Zfp444, Zfp61, Ggnbp1, Kcnj12, Pard3b, Tbc1d13, Amigo3, Plec, Rcan3, Gnl1, Arsg, Gns, Mpc1-ps, Iars1, Zfp446, Fam117a, Ap5z1, Evi5, Kit, Kank2, Kif19a, Pdxk,
Zbtb25, Gm20431, Plekha8, Jakmip1, Ifitm7, Prdm14, Lrrc15, H2bc12, Gm13835, Sppl2b, Il6ra, Spp1, Fzd10, Abcc2, GM10800, Eef2k, Agfg2, Wdr5, Hmgcr, Rab3a, Fam81a, Snx18, Zfp932, Nptx1, Hoxa1,
Zfp503, Fam110b, Chst3, Engase, Plpp3, Agtrap, Chac1, Vps39, Ccdc166, Pla2g7, Slc1a1, Pithd1, Kif5a, Ackr3, Nceh1, Fan1, B4galnt4, Ralbp1, Zfp646, Nkiras2, Gm14130, Aldh18a1, Slc44a1, Gm14410, Mtus2,
Bcat1, Gm13199, Tmem181b-ps, Ttll12, Gm13736, Ighmbp2, Tmbim1, Ntrk1, AI464131, Gm5435, Cdx2, Gm18551, Gjb5, Gpd1, Pigk, Chst2, Megf8, Pcolce, Coasy, Stat2, Klf4, Npffr1, Rims1, Frem2, Syngr1,
Lrrc49, RP23-328F3.4, Slc4a5, Stx1a, Arfrp1, Aph1b, Col4a1, Mlst8, Fgl1, Sp5, Tchp, Kiss1, Smtnl2, Zcchc2, Tma16, Mavs, Myom2, Nars1, Lrtm2, Gm12366, Dusp14, Bach1, Srarp, AI429214, Myh13
